Organism: Homo sapiens
Source: Harmonizome dataset Tahoe Therapeutics Tahoe 100M Perturbation Atlas
Set type: drug perturbation
Association: gene-drug perturbation associations by differential expression of gene following drug perturbation
Measurement: gene expression by RNA-seq

Increased expression (100):
FAM13A, NAMPT, PLEC, LMO7, TMEM165, CES1, NGLY1, LAMC2, FHIP1A, RICTOR, HNRNPU, CAMTA1, OGA, DDX17, HOOK2, MYH9, LAMB3, PRRC2C, SEMA4B, PPP6R3, ZC3H11A, ANKRD10, ADAM17, PPFIA1, SMAD3,
CYP24A1, KCMF1, RNF145, ARRDC3, TNIP1, PGK1, RAB27B, PTPN12, DSPP, KANSL1, PPP2R2A, MKI67, PDE8A, HDLBP, FTH1, NDE1, YWHAZ, PUM2, SREBF2, ATP13A3, GNPDA1, SLMAP, WDR45B, SMG1, KLC1,
PTPRJ, GSK3B, H1-0, TPD52, YEATS2, BRWD3, SPAG9, UVRAG, UBA6, KDM2A, UBR5, CSNK1A1, EIF4B, CYLD, TOP1, USP9X, RBPJ, GCLC, KMT2E, PAPOLA, SUCO, ARGLU1, NCKAP1, UBE2D3, MARK3,
JAK1, RAP1B, HELZ, ATP1B1, PTMA, ADAR, KDM6A, ZFC3H1, MDM2, SRRM2, SMURF1, CTTN, CUL3, DYRK1A, CPEB2, ROBO1, KRT18, ECT2, CTNND1, SDC4, MARF1, UBE2O, TM9SF2, KDM3A, HYOU1

Decreased expression (100):
GAPDH, ERO1A, MT2A, THSD4, EGFR, PHLDA1, ASPH, INTS6, RPLP1, FTL, LOC112694756, IMMP2L, NABP1, ZSWIM6, EGR1, EFNA5, SHANK2, SEMA3C, PDLIM5, GRAMD1B, RPL35A, LRP1B, AGAP1, CXCL8, PITPNC1,
TMSB10, ZBTB20, SMYD3, RAD51B, HSP90AA1, MYOF, ARIH1, RPLP0, CCSER1, RIMS2, LPP, PDE4D, BLZF1, MCTP1, RPS8, RPS23, TANC2, RPL34, MAML3, TMTC2, SUMF1, FNDC3B, NDRG1, RPS25, MT1X,
HOMER1, RPS6, GPHN, CEACAM6, KCNMA1, TPT1, RPL31, MYO1E, RPS27A, GPC6, EIF4G3, FOXP1, EIF1, PATJ, HERC4, VCL, CATSPERB, VMP1, LGALS12, DOCK5, IER3, PHLDB2, RPS24, RPL23, CAV1,
ENO1, TRAPPC9, LRBA, SCEL, RPLP2, RPS19, EHBP1, SLC38A2, RPS27, PABPC1, AREG, RPL8, CDK2AP2, RPL30, UBC, BRIP1, FAF1, NEDD4L, JMJD1C, RPL11, HSPA5, RPS29, MTHFD2L, STC1, BABAM2

Gene list: Topotecan (hydrochloride)_NCI-H1573
Topotecan (hydrochloride) perturbation in NCI-H1573 cell line (Tahoe Therapeutics)
